emetine
Homo sapiens, Harmonizome dataset LINCS L1000 CMAP Chemical Perturbation Consensus Signatures

Set type: small molecule perturbation
Association: gene-small molecule associations by differential expression of gene following small molecule perturbation
Measurement: gene expression by L1000 assay

Decreased expression (1):
HSPA8
